Organism: Homo sapiens
Source: Harmonizome dataset LINCS L1000 CMAP CRISPR Knockout Consensus Signatures
Set type: gene perturbation
Association: gene-gene associations by differential expression of gene A following perturbation of gene B
Measurement: gene expression by L1000 assay

Increased expression (250):
IFI27 XIC MX1 SCGB2A2 EGR2 ATF3 HSPA1A MT1X TM9SF3 SCG5 CRYAB IFIT1 KLF6 MT1F SPINK1 MT1H HSPA6 ADIRF JMJD6 SERPINA1 MT1HL1 DHRS2 SCGB2A1 MT2A SMC1A
STK10 PEG10 MT1E GPM6B ABCA8 PLIN2 THBS2 EGR3 FGFR1 SCGB1D2 NLRP2 ANO10 GLOD4 KRT14 TAC1 FN1 MATN2 MT1G KRT7 TNFRSF10B PTGER4 IFI44L CRABP1 DDX21 BHLHE41
PFKFB3 SORL1 HOMER1 ISG15 PLAAT3 RFTN1 OXTR JCHAIN AMIGO2 C1orf54 CCN2 G0S2 CXCL12 PLP1 APOD ZFP36L2 FEZ1 MCL1 LMCD1 CA2 TM4SF4 GPRC5B IFIT3 KCNJ16 THBS4
PLCE1 DEFB1 IER5 RRAGC AKAP12 GPR137B GNAS DDIT3 ISG20 NTRK2 ETNK1 MCAM ADGRG2 COL14A1 PTHLH CXCL10 BCAS1 CLIC5 HMGCS2 TUBB2B CDKN1A TMEM176B EDN3 ANK2 PIK3C2B
LRRFIP1 TFPI2 MXRA5 PCDH9 PPIF GOLGA8A TWIST1 ADAMTS5 PDCD4 SP110 MIR22HG HEATR1 BICC1 SMAD3 UCHL1 PNMA8A PON2 GSPT2 ARL14 RPS27L HBEGF RIPK2 FBXW7 PDLIM5 RAB29
NFIB NAP1L2 LPAR1 ANXA1 HSPA8 CSRP2 CX3CR1 OPTN OLFML3 RAB9A DDX3X HSPH1 SGCE MYBPC1 MMP1 CYP4B1 SFRP4 GAREM1 S100A10 ENTPD1 CEP15 SYNM ABAT INAVA FBXL12
SLC12A2 NID1 MAP4K4 IFI44 TFAP2C LGALS3BP CYTL1 GOLM1 DNAJC6 RRAD AREG ARFGEF1 MAGEA1 CDH1 ERGIC2 FGF1 ZNF281 PUF60 PTN TRIM22 MGLL ATG3 FLRT3 ACAA1 CCR7
SCNN1A GOLGA8H MSLN ANO1 BLNK SEMA5A PTPRN2 ZNF721 ELF1 HSPA12A ALCAM GABARAPL1 PRRG1 TRPS1 PBLD OPRPN LMO2 MAP1LC3B PDZD2 POPDC3 RASSF2 JADE3 ISLR SULT1C2 NOLC1
CD93 TEX10 GEM CD63 IFI16 HERC6 HSD17B2 ZMAT3 ABCG2 CDC14B SYT11 BCAR3 NRBF2 XPNPEP1 RGS1 IRS2 FA2H PCSK5 HOXB7 KDM6A FHL2 CYB5R2 MAGEA12 SCUBE2 IGF1R
UBA1 MFAP3L JAM3 PRR13 PADI2 GHITM MEOX2 FMO1 CADM1 TTC39A MAGEA4 DCHS1 LAMP5 IGF1 EEF1D TAP1 RUNX3 FOXO1 SLC38A1 KDM5A PIK3CD CARD10 IRF9 RCAN1 GPX7

Decreased expression (249):
KDM5D, EIF1AY, RPS4Y1, S100A9, CASP2, USP7, DDX3Y, TMEM158, SCD, GLUL, CCDC85B, LGR5, BCL11A, CEACAM6, IGFBP2, MAP7, MMP12, DNMT3A, S100A8, SLC37A4, GAPDH, NQO2, ALDH3A2, ENO2, NUPR1,
CRLF1, TPSAB1, LCN2, TM7SF2, USP9Y, COXFA4L2, PTK2, NTS, SREBF2, KIF1B, PMP22, LOX, MRPL12, AGPAT1, FAM3C, PKM, SREBF1, SLC44A4, BMI1, TGM2, UBE2M, RAB25, TGFB1, CBX6, AKT1,
HBB, KRT6A, YME1L1, EDEM3, SNCA, LTBP1, POLG2, ENC1, CD2, AARS1, VSNL1, FLOT1, SERPINB3, KDELR1, PPL, CCNA2, NR2F1, PI3, CA9, AKR7A2, OLFM1, KIF20A, ACACA, LRBA, GSTA4,
KLHL23, PODXL, CXCL1, ITGA6, DHCR7, NUSAP1, ADARB1, TMEM14B, GRAMD4, HP, PIN1, PTGES2, GCHFR, RPS5, BIRC5, GET1, NME4, KRT19, FASN, PAK4, FGR, TSPAN4, CD84, SFTPD, CLCN3,
MEIS1, CLSTN1, EMP3, UBE2S, SPRR2B, GRK2, KLHDC3, CITED2, ABCB6, GLO1, PRC1, DNASE1L3, PRUNE1, CHKB, IGFBP1, NELL2, CD46, LSM2, ANP32E, NT5DC2, SLC47A1, ODC1, CHST2, ACTL6A, PIP4K2B,
C2, STX10, SPRR1B, SYPL1, HNRNPL, LRP5, FAM30A, DEAF1, LTBP2, PHACTR2, H1-10, TATDN2, RAPSN, S100A7, CCNB2, EHMT2, HS3ST2, AGTR1, PTMS, EIF2AK2, MAPK14, CD320, DHPS, KRT16, PRDX4,
UNC119B, HMGN4, ZDHHC4, ARID1A, PYCR1, RNF43, SSBP3, VKORC1, EPHB6, SLC25A1, ELN, RXRA, INSIG1, TSPAN12, MYB, KDELR2, TTTY15, TXNIP, MOCOS, RAC3, DNPH1, FBLN1, CENPM, TMPRSS2, PAFAH1B3,
GPM6A, UBE2L3, RACGAP1, DLGAP5, PRRC2A, RNF5, USF2, POLD2, ALDH1A2, PSRC1, DBF4, CD151, CYP2A6, THOC7, NUDT1, CRKL, TPI1, STC1, FXYD2, PRR7, CAMK1, NFE2L2, DCXR, CAPNS1, EHF,
KRT13, MRPL23, POLR2L, FAM8A1, TRMT5, SDHAF3, CST3, TBC1D4, SERPINB6, SLC25A11, NUDCD3, HLTF, F12, GSTT1, NDUFA3, DES, S100A2, P4HTM, HDAC2, FLOT2, ADAM28, MTMR1, SLC9D1, MTA2, ZNF274,
NMU, PANK3, TADA3, CD9, TAF6, BCAT2, PLPP3, CBY1, SPRR1A, CAMKK2, HDHD5, SRSF10, SLC27A5, ZMIZ2, MRPS12, LAMB2, LIMD2, NECTIN3, PDK1, PRKAR2B, SORBS2, LSM4, MAP3K5, BTBD2

Set: TMIGD1
transmembrane and immunoglobulin domain containing 1 (NCBI Entrez Gene Database, 388364)
Link: https://ncbi.nlm.nih.gov/gene/388364
